Set: CALR
Organism: Homo sapiens
Source: Harmonizome dataset CM4AI KOLF21J CRISPRi Gene Perturbation Atlas
Set type: gene perturbation
Association: gene-gene perturbation associations by differential expression of gene A following perturbation of gene B
Measurement: gene expression by RNA-seq
calreticulin. Calreticulin is a multifunctional protein that acts as a major Ca(2+)-binding (storage) protein in the lumen of the endoplasmic reticulum. It is also found in the nucleus, suggesting that it may have a role in transcription regulation. Calreticulin binds to the synthetic peptide KLGFFKR, which is almost identical to an amino acid sequence in the DNA-binding domain of the superfamily of nuclear receptors. Calreticulin binds to antibodies in certain sera of systemic lupus and Sjogren patients which contain anti-Ro/SSA antibodies, it is highly conserved among species, and it is located in the endoplasmic and sarcoplasmic reticulum where it may bind calcium. The amino terminus of calreticulin interacts with the DNA-binding domain of the glucocorticoid receptor and prevents the receptor from binding to its specific glucocorticoid response element. Calreticulin can inhibit the binding of androgen receptor to its hormone-responsive DNA element and can inhibit androgen receptor and retinoic acid receptor transcriptional activities in vivo, as well as retinoic acid-induced neuronal differentiation. Thus, calreticulin can act as an important modulator of the regulation of gene transcription by nuclear hormone receptors. Systemic lupus erythematosus is associated with increased autoantibody titers against calreticulin but calreticulin is not a Ro/SS-A antigen. Earlier papers referred to calreticulin as an Ro/SS-A antigen but this was later disproven. Increased autoantibody titer against human calreticulin is found in infants with complete congenital heart block of both the IgG and IgM classes. [provided by RefSeq, Jul 2008] (NCBI Entrez Gene Database, 811)

Increased expression (235):
SLA2, SLC2A2, GREM1, TPM4, MS4A15, COL6A6, RPL3L, NR1I3, SLC22A9, ISL1, MYOT, KISS1, TMPPE, HK3, SCGN, OR56A3, ACOT12, OIT3, ABCG8, C8orf48, OSR2, SLC5A7, UCN, MGAM2, CHRNG,
OR52H1, NRAP, PCDHGB3, TMEM176B, UNC13C, EPPIN, CAMP, SH2D6, EPB42, TMC2, TRPC5OS, SLC39A12, MYO16, VCX, CHRNB3, MYL3, ITIH6, SMIM39, CRYGN, ADAT3, HBA1, BATF, GIMAP2, TRIM77, SPRR1B,
TDRD9, RGPD3, SLC28A2, ADH1B, CD5, CIMIP2C, OR6F1, RSPH4A, LMNTD1, ABCC11, PROX2, CYLC1, FOXC1, C11orf21, GBP4, CLDN14, DDC, SPEGNB, NHERF4, CIMAP1D, SERTM2, CIBAR2, DNAAF6, CATSPERZ, CFAP141,
DEPP1, GDF9, GPR132, CLDN5, C4orf17, ZNF280A, CCDC17, KLHL33, RAET1G, USH1G, GUCA1C, P2RY2, MAGEB1, PTGDR2, OOSP1, PGA5, NR0B1, C1QL4, BHLHA9, ZNF575, SCRT1, MSX1, NXPE1, TMPRSS11F, TLDC2,
SCUBE2, LAMB3, ITGAL, CCL27, CCDC154, PLA2G5, NGB, CPZ, PLA2G4E, SERPIND1, ZMYND10, DHRS7C, RUFY4, WDFY4, SUN5, EPX, GP5, GOLGA8K, CSNK1A1L, CD28, TH, ASTL, KLK3, TEX11, TEX12,
FBXO43, CATIP, CTSS, CLEC18C, SPHKAP, EMP1, LAIR1, LHX5, C2orf66, CD27, CTAGE9, KCNS2, DDX4, LY6G6C, FLG2, MNX1, LYZL4, AMDHD1, MROH2A, OR52N2, PHOX2A, CD80, MMP10, RGS13, KCNJ16,
ABRA, IFITM10, KRTAP4-1, AMER2, CARNS1, SLITRK1, REM2, HSP90B1, HSPA5, COPRS, SMAD3, ELL2, ANKRD27, CREB3L2, BSX, FIBIN, IMPG2, GLRA2, DENND5B, LEO1, RBM42, ZNF420, CAT, C19orf25, GATB,
CNR1, IL16, SPINT4, CRYGB, RAD51AP2, ADAMTSL2, DUSP10, CHD6, TTLL5, CPS1, SPRED1, TTF2, SP4, OSBPL11, POU2F1, ZSCAN31, GALNT7, TNPO3, STAT3, MRPL45, NTF3, GTF2IRD2B, GPHN, KLHL3, CAND1,
DLST, HTATIP2, SH2D5, STAU1, NAP1L3, NEBL, ZNF630, BNIP3L, LRRC1, LDLRAD4, TRNT1, FECH, SBF2, F8, ZDHHC14, ZNF397, EBP, CYP3A5, HSPA2, MAPKAPK2, MYO7A, OPN1SW, UNC5D, CFP, MEF2D,
SV2A, CNKSR2, FIG4, SERF1B, C1orf210, ACTN4, PPP4R3A, TTLL10, FBXO36, DSC3

Decreased expression (129):
AVIL PLA2G4B POLR2J2 CALR ADAMTSL3 PPARD CRYBG2 SLC30A10 NLRP7 PRRG3 GPR162 MROH1 HSD17B4 SERPINA10 SLC28A1 LONRF2 ENPP6 IER5L OVCH1 TMEM217 ASCL2 LKAAEAR1 RAPSN SLC37A2 SPX
SLC9C2 ITIH2 SERTM1 SPAG6 FAM9B SLC23A1 FAM86B2 TMEM184A NXPH4 CLEC19A NHLRC4 DUSP9 CNTD1 DES CTXN2 UNC5CL CDH22 RRH ERFE GPR146 C20orf204 TMPRSS4 CCDC158 FAM107A HS3ST6
C1QTNF1 GFI1B BRSK2 GTF2IRD2 CCNA2 ASXL2 PNKD UBE2C GDF5 SLC25A35 CPN1 ALG3 AGPAT3 TSPAN10 MGARP GIPC2 ATRIP ZNF22 ALDH3A2 EIF3K LMNTD2 SERGEF SLX4 TEN1 MOB4
H4C11 UBR4 NKD2 TULP2 HIGD1C CALY APLN CCDC63 CSRNP1 TDRD12 ACE CLPX SLC1A5 SCAMP4 HLA-E CCDC183 ACMSD TXNRD2 DYNC1LI1 ORAI2 SGK1 SLC5A5 SLC16A13 HSF2 ATP8B4
S100A2 SRCIN1 ITGA2 ALMS1 GUCD1 FGD1 HDAC2 CABLES2 NMRAL1 CCDC18 FBXL13 KBTBD4 RNF34 VPS28 FAM114A1 LRP10 TSGA10 IRF8 GK5 CUL3 ABHD10 ZNF20 TEX2 DIAPH1 TRMO
ITPA SPACA6 FBXW9 CLIC1
